Organism: Homo sapiens
Source: Enrichr library LINCS L1000 Chem Pert
Set type: genes differentially expressed after treatment with a drug or compound
Resource: https://clue.io/

Up-regulated or higher (63):
AKT1, ARHGAP28, ASAH1, BBIP1, BTBD3, BTD, CA14, CCND2, CD44, CD53, CDKN2D, CILP, DDX27, DDX28, DTNA, DUSP22, EPS15, GRIN2A, GSAP, HAVCR1, HDC, HSPG2, HTR3A, INPP5B, ITGBL1,
ITPR1, JMJD7, KCNK1, KHDRBS3, KLHL20, KLHL35, L1CAM, LDB3, LPAR2, NEU2, NFIB, NOX1, NPEPL1, NPR2, NQO2, NR2E3, OAZ2, ODAD2, PIGH, PIP4K2A, PLEKHH3, PRDM5, PSME2, RBCK1, REEP4,
RPA1, RREB1, TAF1A, TAF4, TALDO1, TANC2, TCP10L, WFDC8, WNT7A, XK, XPNPEP2, YRDC, ZKSCAN5

Down-regulated or lower (61):
- BNC2 (basonuclin zinc finger protein 2)
- DEPDC1 (DEP domain containing 1)
- ARNT2 (aryl hydrocarbon receptor nuclear translocator 2)
- EGR1 (early growth response 1)
- ATRX (ATRX chromatin remodeler)
- NDUFAF5 (NADH:ubiquinone oxidoreductase complex assembly factor 5)
- AQP5 (aquaporin 5)
- MBNL2 (muscleblind like splicing regulator 2)
- ATF7IP (activating transcription factor 7 interacting protein)
- BAZ2A (bromodomain adjacent to zinc finger domain 2A)
- APEH (acylaminoacyl-peptide hydrolase)
- ALDOB (aldolase, fructose-bisphosphate B)
- APAF1 (apoptotic peptidase activating factor 1)
- SRC (SRC proto-oncogene, non-receptor tyrosine kinase)
- AKAP13 (A-kinase anchoring protein 13)
- ARHGAP25 (Rho GTPase activating protein 25)
- ITFG2 (integrin alpha FG-GAP repeat containing 2)
- CCDC57 (coiled-coil domain containing 57)
- GUK1 (guanylate kinase 1)
- KCNJ13 (potassium inwardly rectifying channel subfamily J member 13)
- ME2 (malic enzyme 2)
- CAPNS1 (calpain small subunit 1)
- CD84 (CD84 molecule)
- GNG11 (G protein subunit gamma 11)
- ITSN1 (intersectin 1)
- HAO1 (hydroxyacid oxidase 1)
- FPR1 (formyl peptide receptor 1)
- SKP1 (S-phase kinase associated protein 1)
- BID (BH3 interacting domain death agonist)
- ADGRG3 (adhesion G protein-coupled receptor G3)
- TRAPPC6A (trafficking protein particle complex subunit 6A)
- HRH3 (histamine receptor H3)
- ADI1 (acireductone dioxygenase 1)
- EML3 (EMAP like 3)
- P2RY13 (purinergic receptor P2Y13)
- KRT12 (keratin 12)
- GRB14 (growth factor receptor bound protein 14)
- CD44 (CD44 molecule (IN blood group))
- DNAL4 (dynein axonemal light chain 4)
- ASGR1 (asialoglycoprotein receptor 1)
- BECN1 (beclin 1)
- TUBB6 (tubulin beta 6 class V)
- SPTAN1 (spectrin alpha, non-erythrocytic 1)
- CDC40 (cell division cycle 40)
- NUP210 (nucleoporin 210)
- ALG8 (ALG8 alpha-1,3-glucosyltransferase)
- CALM1 (calmodulin 1)
- ATP2A3 (ATPase sarcoplasmic/endoplasmic reticulum Ca2+ transporting 3)
- HFE (homeostatic iron regulator)
- MAPK9 (mitogen-activated protein kinase 9)
- PAFAH1B1 (platelet activating factor acetylhydrolase 1b regulatory subunit 1)
- KCNJ14 (potassium inwardly rectifying channel subfamily J member 14)
- DRD4 (dopamine receptor D4)
- MOG (myelin oligodendrocyte glycoprotein)
- DCUN1D4 (defective in cullin neddylation 1 domain containing 4)
- EIF3G (eukaryotic translation initiation factor 3 subunit G)
- GPR161 (G protein-coupled receptor 161)
- HADHB (hydroxyacyl-CoA dehydrogenase trifunctional multienzyme complex subunit beta)
- TARBP1 (tRNA guanosine 2 -O-methyltransferase TARBP1)
- FN3K (fructosamine 3 kinase)
- PIGB (phosphatidylinositol glycan anchor biosynthesis class B)

Gene set: CPC014 VCAP 24H-hy-10966-10.0
